Gene list: CPC006 DV90 6H-16-hydroxytriptolide-0.08
Species: Homo sapiens
Database: Enrichr library LINCS L1000 Chem Pert
Set type: genes differentially expressed after treatment with a drug or compound
Resource: https://clue.io/

Up-regulated or higher (83):
ABCF2, ACBD3, ADAP1, AKAP9, AKIRIN2-AS1, APOA1, APOOL, APRT, ARFIP2, ARG1, ASAP2, ASS1, ATN1, ATP2A3, ATP6V0A1, ATP8A2, BBIP1, BTD, C1QB, C6orf62, CAPN10, CAPN9, CDO1, CHD8, CILP,
CLOCK, CLTC, CNOT7, CRLF1, CRYGA, CRYGB, CRYGC, DENND2D, DR1, EID1, ERBIN, FBXO5, FGFR3, FGFR4, GNAT1, GP2, GUF1, HAX1, HBB, HNRNPA3, IGFALS, IL6ST, IMPDH1, INF2, JUN,
KCNA2, KIF5B, KIR3DL1, KLK13, LOC100287387, MOG, NPAS2, NRP1, OAZ2, OLFML2B, OR10J1, PDE4DIP, PHC1, PPP2R5A, PRKG1, PTMA, PTPN22, RADX, RGS9, RIPOR1, RMC1, RPS6, RTN3, SLC35F2, ST8SIA2,
STUM, TAF1D, TAF6, TCF12, TG, TNFAIP8, TOR1AIP1, ZNF132

Down-regulated or lower (90):
- ABCF1 (ATP binding cassette subfamily F member 1)
- ADH5 (alcohol dehydrogenase 5 (class III), chi polypeptide)
- AKR1C3 (aldo-keto reductase family 1 member C3)
- ALX3 (ALX homeobox 3)
- AMACR (alpha-methylacyl-CoA racemase)
- APOE (apolipoprotein E)
- AQP1 (aquaporin 1 (Colton blood group))
- ARHGAP35 (Rho GTPase activating protein 35)
- ARID5B (AT-rich interaction domain 5B)
- ATP2B2 (ATPase plasma membrane Ca2+ transporting 2)
- ATP2C1 (ATPase secretory pathway Ca2+ transporting 1)
- ATP6V1E1 (ATPase H+ transporting V1 subunit E1)
- ATXN10 (ataxin 10)
- ATXN7L1 (ataxin 7 like 1)
- BBIP1 (BBSome interacting protein 1)
- BEX4 (brain expressed X-linked 4)
- BHLHE40 (basic helix-loop-helix family member e40)
- BNC2 (basonuclin zinc finger protein 2)
- CARMIL1 (capping protein regulator and myosin 1 linker 1)
- CASP1 (caspase 1)
- CASP3 (caspase 3)
- CDKN1B (cyclin dependent kinase inhibitor 1B)
- CLCNKB (chloride voltage-gated channel Kb)
- CLEC1B (C-type lectin domain family 1 member B)
- COMT (catechol-O-methyltransferase)
- COPZ2 (coat protein complex I subunit zeta 2)
- CREM (cAMP responsive element modulator)
- CTF1 (cardiotrophin 1)
- CUL9 (cullin 9)
- CYLD (CYLD lysine 63 deubiquitinase)
- DICER1 (dicer 1, ribonuclease III)
- DSP (desmoplakin)
- EDA2R (ectodysplasin A2 receptor)
- EDNRB (endothelin receptor type B)
- EHD1 (EH domain containing 1)
- ELK4 (ETS transcription factor ELK4)
- EMC7 (ER membrane protein complex subunit 7)
- FBXO11 (F-box protein 11)
- FCAR (Fc alpha receptor)
- FCER1G (Fc epsilon receptor Ig)
- FKBP4 (FKBP prolyl isomerase 4)
- FOXA2 (forkhead box A2)
- GDI2 (GDP dissociation inhibitor 2)
- GPR161 (G protein-coupled receptor 161)
- GPR65 (G protein-coupled receptor 65)
- HROB (homologous recombination factor with OB-fold)
- IFNA2 (interferon alpha 2)
- IL4R (interleukin 4 receptor)
- JADE2 (jade family PHD finger 2)
- JMJD6 (jumonji domain containing 6, arginine demethylase and lysine hydroxylase)
- KLHL21 (kelch like family member 21)
- LIPA (lipase A, lysosomal acid type)
- LSR (lipolysis stimulated lipoprotein receptor)
- MAMLD1 (mastermind like domain containing 1)
- MELK (maternal embryonic leucine zipper kinase)
- MNAT1 (MNAT1 component of CDK activating kinase)
- NQO2 (N-ribosyldihydronicotinamide:quinone dehydrogenase 2)
- NUS1P3 (NUS1 pseudogene 3)
- OR1A1 (olfactory receptor family 1 subfamily A member 1)
- PGRMC1 (progesterone receptor membrane component 1)
- PHKB (phosphorylase kinase regulatory subunit beta)
- PIK3CA (phosphatidylinositol-4,5-bisphosphate 3-kinase catalytic subunit alpha)
- PLP1 (proteolipid protein 1)
- PLS3 (plastin 3)
- PLSCR2 (phospholipid scramblase 2)
- PLSCR4 (phospholipid scramblase 4)
- PLXDC1 (plexin domain containing 1)
- PLXNA1 (plexin A1)
- QTGAL (queuosine-tRNA galactosyltransferase)
- RECK (reversion inducing cysteine rich protein with kazal motifs)
- RFPL2 (ret finger protein like 2)
- RFX1 (regulatory factor X1)
- RIMS2 (regulating synaptic membrane exocytosis 2)
- RPL18 (ribosomal protein L18)
- RPN1 (ribophorin I)
- SLC22A1 (solute carrier family 22 member 1)
- SLC29A1 (solute carrier family 29 member 1 (Augustine blood group))
- SLC30A10 (solute carrier family 30 member 10)
- SLC38A6 (solute carrier family 38 member 6)
- SLC38A7 (solute carrier family 38 member 7)
- SLC3A2 (solute carrier family 3 member 2)
- SMNDC1 (survival motor neuron domain containing 1)
- SNAPC3 (small nuclear RNA activating complex polypeptide 3)
- SOX11 (SRY-box transcription factor 11)
- SPPL2B (signal peptide peptidase like 2B)
- SRGN (serglycin)
- SSTR3 (somatostatin receptor 3)
- STAT5B (signal transducer and activator of transcription 5B)
- UTP25 (UTP25 small subunit processome component)
- ZNF586 (zinc finger protein 586)
